Gene set: GSE159678 6 V 2 CHLOROQUINE HUMAN
Species: Homo sapiens
Database: Enrichr library RummaGEO DrugPerturbations 2025
Study: GSE159678
Set type: genes differentially expressed after treatment with a drug or compound
Resource: https://rummageo.com/

Up-regulated or higher (1149):
ABCD2, ABHD5, ABLIM3, ABRAXAS1, ACAA1, ACADM, ACAP1, ACAP2, ACCS, ACER2, ACER3, ACSS3, ADAM19, ADARB1, ADCY8, ADD3, ADRA2A, ADRB2, AFTPH, AGAP2, AGFG1, AGO4, AGTPBP1, AIM2, AIPL1,
AK2, AK3, AKAP13, AKAP7, AKAP9, ALG6, ALOX12, ALPK1, AMY1A, ANGEL2, ANK1, ANKRD28, ANKRD34B, ANKRD36B, ANKRD36C, ANLN, ANXA1, ANXA3, ANXA8L1, AP1M2, APAF1, APBB1IP, APCDD1, APLP1, AQP10,
ARAP2, ARFGEF1, ARGLU1, ARHGAP11A, ARHGAP15, ARHGAP24, ARHGEF3, ARL5A, ARLN, ARMC12, ARMC8, ARMCX3, ARMH1, ARMH2, ASAP2, ASF1A, ASGR2, ASPM, ATAD2, ATAD2B, ATF7IP, ATOSA, ATP11B, ATP23, ATP2B4,
ATP8A1, ATRX, B4GALNT2, B4GALT6, BARD1, BAZ2B, BCL11A, BCLAF3, BCR, BEND2, BEND6, BIN2, BIRC6, BIVM, BLM, BLOC1S6, BMP6, BMX, BNIP2, BOD1L1, BOLA2-SMG1P6, BPI, BPTF, BRD10, BRD7,
BRWD1, BTBD8, BUB1, BUB1B, C11orf21, C18orf54, C19orf38, C1orf115, C1orf116, C1orf226, C1orf56, C1RL, C9orf72, CALB1, CALD1, CALHM5, CAPN2, CARD16, CASP8, CAVIN2, CBFA2T3, CBX3, CC2D2B, CCDC18, CCDC186,
CCDC69, CCDC7, CCDC73, CCDC82, CCDC88B, CCIN, CCNA2, CCND3, CCNE2, CCNG1, CCNL1, CCPG1, CD164, CD177, CD1D, CD300A, CD300H, CD302, CD33, CD46, CD52, CD55, CD7, CD93, CDA,
CDADC1, CDC25A, CDC40, CDC42EP3, CDC45, CDC6, CDC7, CDCA7, CDCA7L, CDK1, CDK13, CDKL1, CDKL5, CDKN2D, CDT1, CDYL2, CEACAM1, CEACAM4, CECR2, CEMIP2, CENPE, CENPF, CENPI, CEP192, CEP295,
CEP57, CEP63, CEP85L, CEP97, CFP, CGGBP1, CHD1, CHD9, CHEK1, CHRNA2, CHST15, CHST8, CILK1, CISD1, CITED4, CKAP4, CLDN5, CLEC12A, CLEC12B, CLEC1B, CLEC4D, CLSPN, CLSTN1, CLTCL1, CLU,
CMTM5, CNGA4, CNIH4, CNOT2, CNOT6, CNRIP1, COL9A3, COPS2, CORO1A, CORO2A, CPE, CPEB4, CPLANE1, CPLX3, CPNE3, CPPED1, CR1, CRACR2A, CRBN, CREB5, CRIPT, CRISPLD2, CRLS1, CSNK1A1L, CST7,
CSTA, CTDSPL, CTTN, CUL2, CUL4B, CUL5, CWC27, CX3CR1, CXCR2, CYFIP2, CYP19A1, CYP4F3, DAAM1, DACH1, DCAF10, DCLRE1C, DCP2, DCTN4, DDIAS, DDX60L, DECR1, DEK, DENND10, DENND2C, DENND3,
DENND4A, DEPDC1, DGKD, DGKG, DHFR, DIAPH1, DIAPH2, DIPK1A, DKK1, DLC1, DLG1, DMTF1, DMTN, DNA2, DNAJB14, DNAJC13, DNAJC25-GNG10, DNM3, DOCK11, DOCK8, DPEP2, DPH5, DR1, DSEL, DTHD1,
DTL, DTWD1, DUSP7, DYNC1LI2, DYNLT2B, DYSF, E2F1, E2F2, E2F8, ECE1, EDEM3, EFCAB7, EGF, EGLN3, EHD3, EIF3E, EIF4E3, ELOVL7, EMB, ENDOD1, ENTPD1, EPB41L5, ERCC8, ERGIC2, ERICH1,
ERICH3, ERO1A, ESAM, ETFRF1, EVI2A, EVI2B, EXOC3L2, EXOC6, EXT1, F13A1, F2RL1, F5, FAM111A, FAM117B, FAM124B, FAM133B, FAM151B, FAM228B, FAM241A, FAM8A1, FANCB, FANCF, FAR1, FAR2, FASN,
FBXL5, FBXO11, FBXO3, FBXO9, FBXW2, FBXW7, FCN1, FGF23, FGR, FHIP1B, FHIP2A, FLOT2, FMO5, FN3K, FNBP1L, FNDC4, FOXN2, FOXP1, FPR1, FPR2, FRAT1, FRAT2, FRMD3, FSTL1, FSTL3,
FYCO1, FYN, GADD45A, GALNT15, GALNT3, GASK1B, GCA, GCC2, GCLM, GDAP2, GEN1, GFI1B, GFOD1, GIMAP4, GJB5, GLT1D1, GMCL1, GMFG, GNAQ, GNAZ, GNG11, GOLM1, GOLPH3L, GP1BA, GP1BB,
GP5, GP6, GP9, GPBP1, GPCPD1, GPD1L, GPR135, GPR160, GPR27, GPX7, GRAP2, GRK5, GUCY1A1, GUCY1B1, H1-3, H1-5, H2AC11, H2AC12, H2AC14, H2AC6, H2BC11, H2BC15, H2BC18, H2BC21, H2BC26,
H2BC5, H3-7, H3C13, H3C7, H4C15, HACD4, HAL, HAUS6, HBS1L, HDAC4, HDAC9, HEATR5B, HEBP2, HELZ, HERC4, HHEX, HIBCH, HJURP, HMGB2, HNRNPH1, HNRNPH3, HOOK3, HORMAD1, HPGD, HRH2,
HSD17B13, HSH2D, HTN3, HYCC1, HYCC2, ICA1, ICAM2, ICAM3, ICOS, IFFO2, IFRD1, IFT20, IGF2BP3, IGFBP7, IGSF9B, IL17RA, IL21, IL6ST, IMPA2, INO80D, INPP4B, INSL4, INTS10, INTS6, INTS8,
IPCEF1, IRAG1, IRAG2, IRAK4, IRS1, IRS2, ITGA1, ITGA2, ITGA2B, ITGA4, ITGAM, ITGB3, ITGB3BP, ITGBL1, ITK, ITPR3, ITSN2, JAK2, JAK3, JAM3, JAZF1, JPH4, KAT2B, KBTBD11, KCNE1,
KCNE3, KCNE4, KCNJ4, KCTD3, KDM1B, KIAA0319L, KIAA0825, KIAA1586, KIAA1958, KIF11, KIF14, KIF15, KIF21A, KIF23, KIF2A, KIF4A, KIF5C, KIR3DL1, KLF2, KLF5, KLHL2, KLHL42, KLHL8, KNL1, KRIT1,
KRR1, LANCL3, LCNL1, LDHB, LGALS12, LGALSL, LILRA5, LIN7A, LMBR1, LMNB1, LNPEP, LPGAT1, LRBA, LRIF1, LRRC37B, LRRCC1, LRRFIP1, LRRFIP2, LRRK2, LRRN1, LSM8, LTB4R, LTBP1, LTN1, LURAP1L,
LY6G6C, LY6G6F, LY75-CD302, LYPLA1, LYST, LYZ, MAGI3, MALSU1, MAP10, MAP1B, MAP2K6, MAP3K5, MAP4K1, MAP4K4, MAP4K5, MAPK14, MARCHF1, MARCHF7, MAST4, MBD5, MBNL3, MBOAT1, MBTD1, MCEMP1, MCL1,
MCTP2, MCU, MDM4, MED13L, MEFV, MEGF9, MEIS1, METTL4, METTL9, MFAP3L, MGAM, MGST1, MIB1, MICAL2, MIER1, MINDY1, MINDY2, MINDY3, MIS18BP1, MKI67, MKLN1, MLC1, MLLT3, MLNR, MMD,
MMGT1, MMP17, MMRN1, MND1, MNDA, MOSPD2, MPIG6B, MPL, MPP7, MPZL2, MS4A4E, MSANTD5, MSH3, MSL3, MSMO1, MSRB1, MSRB3, MT1F, MTARC1, MTARC2, MTF2, MTMR11, MTMR3, MTMR7, MTPN,
MTRF1L, MTURN, MXD3, MYADM, MYL12A, MYL9, MYLK, MYO1G, MYO7B, MYSM1, N4BP2L2, NAA16, NACC2, NAPB, NAPG, NBEAL2, NCALD, NCAPG, NCBP2L, NCKAP1, NCOA3, NDEL1, NEDD9, NEK4, NEXN,
NFE2, NGLY1, NHSL2, NIBAN1, NIN, NIPAL2, NIPBL, NKG7, NLK, NLRC4, NLRP1, NLRP12, NOD2, NOS1AP, NR2C1, NREP, NRGN, NSD3, NSUN3, NT5C3A, NTNG2, NTSR1, NUDT19, NUDT21, NUDT4,
NUF2, NUFIP2, NUGGC, NUP210, ODF2L, OFD1, OGA, OGT, OMA1, OMG, OR1A1, OR2B2, OR2M3, OR6Y1, ORC4, ORMDL1, OSBPL8, OSBPL9, OXR1, OXTR, P2RY1, P2RY12, P2RY13, PABIR2, PADI4,
PAPOLG, PARD3, PARP15, PARP8, PAWR, PAXBP1, PCMTD1, PCSK6, PCYT1B, PDE3A, PDE5A, PDGFA, PDPK1, PDS5B, PDZD8, PEAR1, PECR, PEDS1, PELI2, PGAP1, PGM1, PGM5, PHF20L1, PHF21A, PHIP,
PIAS1, PIGB, PIGF, PIGK, PIK3CA, PIKFYVE, PIP4K2A, PIP4P2, PIP5K1B, PITPNM2, PKHD1L1, PKIA, PKN2, PLA2G12A, PLAC8, PLBD1, PLCB1, PLCL2, PLOD2, POC1B, POLK, POLR1D, PPA1, PPIAP40, PPIP5K2,
PPM1L, PPP1R12A, PPP1R12B, PPP1R3D, PPP2R5A, PPP2R5E, PPP3R1, PPWD1, PRAM1, PRICKLE1, PRKAA1, PRKAB2, PRKACB, PRKAR2B, PRKG1, PROC, PRP4K, PRPF38B, PRR14L, PRRG4, PRRT4, PSD4, PSMA8, PSMD12, PSMD6,
PTAR1, PTCRA, PTEN, PTGFR, PTK2, PTK2B, PTK6, PTP4A3, PTPN4, PTPRN2, PTTG2, PUS7L, PWWP2A, PXYLP1, QPCT, RAB11A, RAB11FIP2, RAB18, RAB27A, RAB27B, RAB33B, RAB3D, RAB3IP, RAB44, RABGAP1L,
RAC2, RALGAPA2, RALGPS2, RAP1B, RAP1GAP2, RARS2, RASA2, RASGRP2, RASGRP4, RAVER2, RB1CC1, RBAK-RBAKDN, RBIS, RBL1, RBM25, RBM26, RBM39, RBM41, RBM44, RBMS1, RBP4, RBP7, RBPJ, RBPMS2, RC3H1,
RC3H2, RCAN3, RCHY1, RCOR3, RD3L, RDM1, RETN, RETREG1, RFX7, RGL4, RGS18, RGS2, RGS3, RGS6, RHD, RINL, RIOK3, RIPOR2, RLF, RMI1, RMP24, RNASE2, RNASE3, RNASEL, RNF138,
RNF141, RNF146, RNF149, RNF157, RNF175, RNF32, RNGTT, RO60, ROCK1, ROCK2, ROPN1L, RPH3A, RPL11, RPL37, RPL37A, RPL39, RPRD1A, RPS15A, RRM2, RSBN1L, RSF1, RSRP1, RTKN2, RUFY2, RWDD3,
RXFP2, S100A12, S100A8, S100A9, S100P, S100Z, S1PR3, SAXO6, SCGB1C2, SCLT1, SCML4, SCN9A, SCPEP1, SELENOP, SELL, SENP7, SEPTIN14, SEPTIN4, SEPTIN5, SERPINA1, SERPINB1, SERPINB10, SESN3, SESTD1, SETD2,
SETX, SGMS2, SGO2, SH2D3C, SH3BGRL, SH3BGRL2, SH3D19, SH3TC2, SHE, SHOC1, SHOC2, SHROOM1, SIAE, SIAH2, SIGIRR, SKA3, SLA2, SLC16A7, SLC18A2, SLC22A15, SLC22A31, SLC24A4, SLC25A12, SLC25A2, SLC25A37,
SLC26A8, SLC2A3, SLC35A1, SLC35A3, SLC35B3, SLC35D3, SLC38A2, SLC40A1, SLC44A2, SLC6A4, SLCO2A1, SLCO4C1, SLF1, SLFN12L, SLFN13, SLFN14, SLITRK4, SLMAP, SLTM, SMAD1, SMAD3, SMAD9, SMARCD3, SMC1B, SMC6,
SMCHD1, SMYD2, SNAPC3, SNPH, SNTB1, SNX14, SNX20, SNX32, SOS1, SOS2, SPAG5, SPARC, SPATA13, SPDYA, SPECC1, SPG11, SPIC, SPIDR, SPNS3, SPON2, SPOPL, SPRY3, SPTB, SPTBN1, SPTLC2,
SRD5A1, SRP19, SRSF11, SSH2, SSX2IP, ST6GALNAC3, STIL, STING1, STK17B, STK26, STK38, STK39, STN1, STON1, STON2, STX16, STX3, SULF2, SULT1A1, SULT1A3, SULT1B1, SUSD1, SUSD3, SVIL, SYCP2,
SYF2, SYNC, SYNE1, SYNE3, SYNM, SYTL1, TAB3, TAFA2, TAL1, TAOK1, TARM1, TASOR, TBC1D10C, TBXA2R, TCEA3, TCP11L2, TDRD9, TDRP, TENM1, TES, TET2, TFAM, THOC2, TIA1, TLE3,
TLK1, TMCC2, TMEM131L, TMEM135, TMEM144, TMEM154, TMEM167A, TMEM170B, TMEM38A, TMEM40, TMEM45A, TMEM71, TMEM91, TMLHE, TMPO, TMTC2, TMX4, TNFSF4, TOP2A, TPM1, TPX2, TRA2A, TRA2B, TRAF3IP3, TRAPPC3L,
TREM1, TREML2, TRIM33, TRIM38, TRIM40, TRIM52, TRIM58, TRIM7, TRIM71, TRIP11, TRIQK, TRMT1L, TRMT6, TRNT1, TROAP, TSC22D3, TSHR, TSLIG2, TSLP, TSPAN18, TSPAN2, TSPAN32, TSPAN5, TSPAN9, TSPOAP1,
TTBK2, TTC13, TTC14, TTK, TTR, TUBA4A, TUBA4B, TUBA8, TUBB, TUG1, TUT7, TYMS, U2SURP, UBA3, UBA6, UBE2W, UBP1, UBR1, UBR2, UBXN2A, UHMK1, USF3, USP15, USP25, USP3,
USP33, USP8, VANGL1, VCAN, VCL, VCPIP1, VEGFC, VILL, VIPR1, VNN1, VNN2, VPS13A, VPS13B, VPS29, VRK1, VSTM1, WDFY2, WDR26, WDR44, WDR49, WEE1, WNT11, WSB1, XIRP2, XK,
XKR8, XRCC4, XRN1, YAF2, YES1, YOD1, YPEL5, ZBED11, ZBED6, ZBP1, ZBTB11, ZBTB18, ZBTB37, ZBTB44, ZC3HAV1L, ZDHHC17, ZFAND1, ZFAND5, ZFC3H1, ZFP69, ZMYM2, ZMYM4, ZNF101, ZNF185, ZNF207,
ZNF277, ZNF280D, ZNF281, ZNF292, ZNF367, ZNF44, ZNF487, ZNF493, ZNF518A, ZNF638, ZNF654, ZNF655, ZNF680, ZNF770, ZNF792, ZNF800, ZNF91, ZNF92, ZNG1A, ZNG1C, ZNG1E, ZNG1F, ZRANB2, ZUP1

Down-regulated or lower (96):
- KDM2B (lysine demethylase 2B)
- NUP85 (nucleoporin 85)
- WDR91 (WD repeat domain 91)
- AHRR (aryl hydrocarbon receptor repressor)
- UBAC1 (UBA domain containing 1)
- ENG (endoglin)
- PEA15 (proliferation and apoptosis adaptor protein 15)
- ADA (adenosine deaminase)
- IRF2BP2 (interferon regulatory factor 2 binding protein 2)
- HIF1A (hypoxia inducible factor 1 subunit alpha)
- DENND11 (DENN domain containing 11)
- RASGRP3 (RAS guanyl releasing protein 3)
- DOCK4 (dedicator of cytokinesis 4)
- TULP3 (TUB like protein 3)
- MB21D2 (Mab-21 domain containing 2)
- SLAMF8 (SLAM family member 8)
- MDC1 (mediator of DNA damage checkpoint 1)
- GPR157 (G protein-coupled receptor 157)
- PAFAH2 (platelet activating factor acetylhydrolase 2)
- OLFML2B (olfactomedin like 2B)
- XPC (XPC complex subunit, DNA damage recognition and repair factor)
- HACL2 (2-hydroxyacyl-CoA lyase 2)
- PPIP5K1 (diphosphoinositol pentakisphosphate kinase 1)
- RGS12 (regulator of G protein signaling 12)
- PID1 (phosphotyrosine interaction domain containing 1)
- DDX19A (DEAD-box helicase 19A)
- SERPINH1 (serpin family H member 1)
- CFAP410 (cilia and flagella associated protein 410)
- EEF2K (eukaryotic elongation factor 2 kinase)
- SLC25A19 (solute carrier family 25 member 19)
- RAB34 (RAB34, member RAS oncogene family)
- PXMP2 (peroxisomal membrane protein 2)
- ZBTB46 (zinc finger and BTB domain containing 46)
- UBE2D4 (ubiquitin conjugating enzyme E2 D4)
- ZNF629 (zinc finger protein 629)
- PDE4DIP (phosphodiesterase 4D interacting protein)
- PLXND1 (plexin D1)
- FTH1 (ferritin heavy chain 1)
- CAMK1D (calcium/calmodulin dependent protein kinase ID)
- RNASE12 (ribonuclease A family member 12 (inactive))
- POLR3H (RNA polymerase III subunit H)
- EPB41L3 (erythrocyte membrane protein band 4.1 like 3)
- GAL3ST4 (galactose-3-O-sulfotransferase 4)
- ADAM28 (ADAM metallopeptidase domain 28)
- FZD7 (frizzled class receptor 7)
- AARS1 (alanyl-tRNA synthetase 1)
- CLN6 (CLN6 transmembrane ER protein)
- LAD1 (ladinin 1)
- ZNF649 (zinc finger protein 649)
- ICOSLG (inducible T cell costimulator ligand)
- MRC2 (mannose receptor C-type 2)
- RNF121 (ring finger protein 121)
- SLC6A8 (solute carrier family 6 member 8)
- TANC2 (tetratricopeptide repeat, ankyrin repeat and coiled-coil containing 2)
- SGPL1 (sphingosine-1-phosphate lyase 1)
- P2RY6 (pyrimidinergic receptor P2Y6)
- CLEC4F (C-type lectin domain family 4 member F)
- TPRN (taperin)
- THAP7 (THAP domain containing 7)
- HEATR6 (HEAT repeat containing 6)
- SLCO2B1 (solute carrier organic anion transporter family member 2B1)
- TDP1 (tyrosyl-DNA phosphodiesterase 1)
- PDE4A (phosphodiesterase 4A)
- BBS4 (Bardet-Biedl syndrome 4)
- RAPH1 (Ras association (RalGDS/AF-6) and pleckstrin homology domains 1)
- TGFBI (transforming growth factor beta induced)
- ANGEL1 (angel homolog 1)
- SEMA6B (semaphorin 6B)
- GPR162 (G protein-coupled receptor 162)
- DHRS3 (dehydrogenase/reductase 3)
- RASA4 (RAS p21 protein activator 4)
- ADRA2B (adrenoceptor alpha 2B)
- TRIM65 (tripartite motif containing 65)
- PFAS (phosphoribosylformylglycinamidine synthase)
- PHLDA1 (pleckstrin homology like domain family A member 1)
- TGIF1 (TGFB induced factor homeobox 1)
- IL10RA (interleukin 10 receptor subunit alpha)
- PCDHGA11 (protocadherin gamma subfamily A, 11)
- CTNND1 (catenin delta 1)
- THBS1 (thrombospondin 1)
- TMEM205 (transmembrane protein 205)
- JMJD8 (jumonji domain containing 8)
- SLC36A1 (solute carrier family 36 member 1)
- GNA12 (G protein subunit alpha 12)
- CYFIP1 (cytoplasmic FMR1 interacting protein 1)
- SFXN3 (sideroflexin 3)
- CSF1R (colony stimulating factor 1 receptor)
- INTS9 (integrator complex subunit 9)
- MMP9 (matrix metallopeptidase 9)
- ITGAV (integrin subunit alpha V)
- DGCR8 (DGCR8 microprocessor complex subunit)
- ACP5 (acid phosphatase 5, tartrate resistant)
- MAP3K14 (mitogen-activated protein kinase kinase kinase 14)
- CCR7 (C-C motif chemokine receptor 7)
- ITGAE (integrin subunit alpha E)
- CDK5RAP2 (CDK5 regulatory subunit associated protein 2)
